Gene list: CPC009 PC3 6H-vorinostat-10.0
Species: Homo sapiens
Database: Enrichr library LINCS L1000 Chem Pert
Set type: genes differentially expressed after treatment with a drug or compound
Resource: https://clue.io/

Up-regulated or higher (34):
TMEM230, ANGEL2, DDX52, HSPH1, TMEM97, GNAI3, GADD45A, AHCYL2, CORO1A, LEPR, DHRS12, ZNF451, SKIC2, CCKBR, COPS8, GYG2, ARID1A, HDAC6, FBXL12, ISOC1, RASA1, ADH5, APOE, THAP12, CA4,
CCNA1, DMTN, ZNF586, DRD1, COL1A1, MELK, ACAA2, PAGR1, PROS1

Down-regulated or lower (21):
JMJD6 ACTR2 RECK GNPDA1 JPT2 HLA-DMA DMAC2L AURKA CLDN7 NUP133 TMCO1 METRN ASGR1 DDX3X CISD1 LYRM1 CALY SH3BP5 NUSAP1 ACSBG1 BCKDK
